Set: GSE111247 2 V 13 TEMOZOLOMIDE HUMAN
Species: Homo sapiens
Database: Enrichr library RummaGEO DrugPerturbations 2025
Study: GSE111247
Set type: genes differentially expressed after treatment with a drug or compound
Resource: https://rummageo.com/

Up-regulated or higher (885):
CHMP1B, IRF7, FGD4, SPATS2L, MORN4, ADCY6, NUCB2, CHRNA1, TNFRSF1B, CIRSR, BST2, YIPF3, VPS18, ZCWPW2, RING1, TMEM179B, GMNN, ORMDL3, SCAMP2, PDPR, CLCNKA, NPC1, NAT9, GPR84, ARHGAP23,
PMP22, OSBPL10, RUNDC1, RHBDD2, ZSWIM8, DCP1A, TMEM39A, LRP2, EPG5, GPR37, FBLN2, FBXO39, TLE1, IL1A, GPR107, MAD2L1BP, STX3, TEX54, ETV7, ABHD6, PLEKHA4, C5AR1, NFE2L3, DNAJC16, LOXL3,
AVPI1, PARP12, PDXDC1, FLT3LG, RORA, RNF31, OTUD1, DRAXIN, NT5E, WASHC4, UBR4, METTL25B, TPRA1, GLMP, MAFF, ANPEP, TRIM25, MLKL, CCDC142, APOBEC3G, PRR3, SRL, ELFN1, OS9, UBXN1,
NGFR, SLC66A1, SMIM29, NATD1, ALS2, PSMB8, ATP6V0A1, PSENEN, SLC1A3, DTX3L, SPMAP1, NIT1, ITPRIP, DPM2, TREX1, CCDC194, MTMR3, C1orf54, ACP2, PARP6, RRAGC, TMEM63A, FAM24B, SLC35A2, ZFYVE27,
LIPH, CYB561, KRABD4, CRTC2, LTB4R, LEMD2, GNL1, MRM3, PDIA5, TRIM14, FYN, OAS2, UBN1, SLC10A6, WBP2, DPAGT1, USP18, IL1RAPL1, PLEKHM3, ZNF783, FEM1C, KLHL18, BBS12, C8A, EIF2AK2,
MTHFR, CTDSP2, KCTD2, HPS4, NPIPA2, SPTA1, PSMF1, CPEB2, IRF9, RFX5, TAPBPL, CD200R1, RCAN2, SLC38A9, TLR6, SENP2, CPT1B, FLII, OVCA2, DUSP14, FBXO31, JADE2, CXCL2, ZNF740, HTR3C,
FAM13A, SYNM, HDAC5, DNASE2, COL16A1, SCO2, HS1BP3, GET4, PAQR6, CALCOCO1, DHRS7, ANKS1A, BATF2, XIRP1, EEF1AKMT3, LGALS3BP, ABLIM2, UBC, JAK2, DUSP3, MED29, XAF1, FBXO6, YPEL5, SPIRE1,
NICN1, EVC, HERPUD1, ELF3, ITIH1, C19orf44, KDM6B, SAP30BP, TFPI2, ALG2, TRIM26, DUSP5, IFITM3, PROX1, NAGK, LARP6, VIPR2, GAB2, ZBTB38, LMBR1L, TCP11L2, BTC, SARAF, RECQL5, CCR1,
HDAC9, TRIM22, ILRUN, BLZF1, SOST, LDLR, PRMT9, ISG15, EPSTI1, FAM53C, IPO13, ASPHD2, NAPSA, ANKFY1, UNC50, PSME2, DTX3, COPZ2, DDX60L, CELSR3, SAP130, KLHL38, VPS11, ZNF615, DDO,
MTMR11, S1PR2, ATP6V0D2, PCED1A, GPKOW, CDRT4, KIAA0319L, ITPKC, ERO1B, DHX34, KDSR, ARHGEF11, MYG1, LTBR, ZBTB42, DRAP1, BET1L, FICD, PHF21A, ATL1, RNF114, HLA-C, C11orf68, GNS, ZNF584,
ICAM1, PPM1K, CLCN7, TNFRSF9, DHX58, MAST3, TRPV1, FOSB, TBC1D15, LHX6, HTR7, TOM1, SPINK13, TRIM39, ZNF317, MGLL, TRIM5, MOGS, UBA7, ZCCHC2, CHST11, APOL3, NFKB2, PYGO2, SAMD9L,
SNX11, TBC1D17, TRAFD1, TBC1D20, ZFP41, IFNGR2, FNDC3A, KDM2A, IRF2, SLC12A6, LYST, BUB1B-PAK6, NLRC5, AVIL, STAT1, ZBTB32, ZFAND2A, EXD3, HIVEP2, DNAJB9, KLHL21, BRPF3, KLHL24, DRC10, NSUN4,
SAV1, EPB41, SERTAD1, NTN4, EDEM2, SPHK1, GTPBP2, PBXIP1, DNAAF6, SERF2, VSTM5, NUPR1, NECAP2, IFI44, ZNF133, CST7, HLA-A, TPBG, MICB, CLINT1, XK, NEU4, ZFYVE26, BTN3A2, PRLR,
CNOT12, ADIPOR1, ZNF630, TACC2, AGTRAP, TMUB2, KLF4, CHST15, ATP6AP1, PPP2R5B, SCGB1D1, HOOK2, ELMO2, BMF, FAM219A, DUSP16, ETV1, AMDHD2, IFITM1, CABP1, IFIH1, ZNF416, FOSL1, PSMB9, TAF8,
LZTS3, TRIM21, APH1A, RARG, IER2, TRIM56, GOLGA8B, TNFAIP8L2-SCNM1, THTPA, GPR37L1, LINGO2, DERL3, RNASEK, SHPK, ORAI3, SLPI, PATL1, TMBIM1, BHLHA15, HSD17B14, NFKBIB, UGCG, BSCL2, PLA2G4C, TDRD7,
CYB5R1, PML, MBOAT7, SERINC3, ISG20, PRKD2, SLC38A7, AKAP10, TRIM6-TRIM34, CAMTA2, C3orf52, ENTHD1, MOB3C, RETREG2, ANGPTL1, RAET1L, SYNPO2, MAGED2, ELOF1, SLC35F6, CXCL16, ZNF212, DHX32, THAP10, TSLP,
ZRANB1, SLC1A7, TNIP1, TMEM154, CREBRF, IFIT3, C1S, GZMB, CYREN, TRIM38, RASD1, MANSC1, MAGEA2, UNC13A, ANKIB1, C3AR1, SACK1G, RUNX2, ATXN2L, ZBTB48, GABRE, STING1, ZBTB7B, ZNF707, SLC39A7,
MED9, EGFL7, SMARCAL1, FBXO38, SP100, NEK9, LRRC43, TMEM35B, SCAMP3, IFI30, ZFYVE1, BLOC1S3, PELO, BEST1, CASP1, IL24, GPR153, TBC1D3B, BCL2L2, ZSWIM4, SKIC2, AZIN2, THEMIS2, UBE2L6, MTX1,
IP6K1, IL18R1, SLC2A3, CHD6, NFKBIE, ZER1, GRN, ADAMTS20, USP53, MPV17, ZCWPW1, CTSL, CNNM4, SYVN1, MAX, ACD, LAMB3, DDX11, TRPM7, DENND5A, ZBTB4, NMI, ATXN7L1, PLEKHF1, FOXO4,
IFI35, USP36, APOL2, DNAJB12, FYCO1, CMTR1, BTN3A3, ST3GAL1, SLC30A7, ARID5A, MX1, SMYD4, SEC14L2, IGDCC4, UAP1L1, MOV10, TRIM45, SIPA1L1, GARRE1, MOK, ZNF274, TTC23, GPR108, MPP3, TNF,
CDKL3, CEACAM19, ZMYND8, CRAMP1, DSCAM, IFIT5, ACOT1, KIF13B, RAD9A, CMPK2, LY6E, HDHD3, CLEC1A, ARFIP2, AP5Z1, SQSTM1, HLA-B, MANBA, TCN2, UBAP1, BRSK1, STYXL1, IL1RN, SMG7, KCTD21,
AK5, ZNF460, WIPI1, RETREG3, C1orf116, OTUD7B, TSC22D1, HERC5, GPR158, BEX4, RNF123, CD2BP2, RAB29, RBL1, IFIT1, FKBP11, BCL6, MAF1, ZNF217, LAP3, AMT, STEAP1, AKR1A1, OTUD5, CASP7,
SELENOS, GRINA, USP19, EDC3, HFE, GRIPAP1, TMEM87A, ADPRS, RNF44, COMMD7, PARP9, CLDN15, SLC6A15, PARP10, PLCD1, IFI6, STAT6, PLA2G4A, RHEBL1, BCAR3, PLAAT4, MARCHF9, ERFL, PHF11, CCDC160,
TRANK1, OAS3, IRAK2, KATNIP, TMEM54, MX2, LTAP1, ZKSCAN4, CMIP, PIGP, PFKFB2, TNFSF10, WDR48, GMPR, FBXO32, WDR45, SEC11C, SLC36A1, ANKRA2, ARL8A, CDK20, RND1, TMEM140, FBXL15, MAFG,
SNX8, USF1, NAB2, MYD88, OCLN, DPH7, SELENOK, B2M, PCDH1, TM9SF4, ARMC9, LGMN, NPIPB2, HBP1, CC2D1B, SLC25A28, CHD8, TSPYL2, CXCL8, FGR, PARP14, CCDC9, SPRY4, PEF1, ARHGAP24,
SULT1C4, SEC14L3, ACBD3, NBPF15, SCPEP1, AGXT, TRIM69, GPNMB, MCEE, SNX30, HSD17B13, LIPG, CDIP1, RBM48, SAMD9, RNFT1, PLA1A, SHFL, SPRY2, APOL1, SLC26A6, PNPT1, PDIA2, GTF2IRD1, ABCB9,
PNCK, CHMP5, PLEKHB2, GMPR2, SPRYD4, CLDN12, IFNL2, RAB3IL1, FAM193B, PI4KB, RBCK1, SAMHD1, VAC14, NCSTN, RGL2, RELB, PFKFB4, SLC9A5, PPP1R15A, DUSP10, MAST2, GMPPA, NMT1, SDF2, OAS1,
BSDC1, POLL, MOB2, SZT2, CSRNP1, ZNFX1, TAS1R1, RNF40, BBC3, ECM1, STAT2, UNC13D, DENND1A, SRC, TOX4, HEXA, CCDC163, HM13, BRIP1, GLRX, ARMCX3, C1R, PLEKHM1, C6orf89, PHF1,
SUPT6H, NRCAM, N4BP1, DHX8, RNF19B, PTPRH, KCNJ12, CNNM3, SLTM, ELF5, MOSPD2, ARRDC2, ADAR, CFAP44, PTGS2, DES, MEF2D, SRGAP1, LY96, SLC50A1, PRAF2, TMEM106A, SPRED3, TFEC, TUBG2,
IFI44L, GCC1, GNPDA1, SORCS1, MMP13, TSR2, METAP2, HELZ2, TBCC, CD8A, ATG13, GLDN, STX17, MRNIP, KRTAP2-3, RNF185, GIMAP2, DNALI1, SPIRE2, LRP12, CERT1, NBEA, GALK2, PLPP5, GCNT4,
MUL1, CNIH3, MCOLN1, MILR1, ZNF646, NR1D1, SPSB1, PDP2, KCNJ2, JUND, TNFAIP8, SHC2, P2RX4, TMEM141, ARHGEF10L, TVP23B, CASP8, NR4A2, ZNF394, ZNF396, RUBCN, MOAP1, RIPK2, ABHD4, ZNF687,
CTSA, PI4K2A, DENND3, SAT2, YEATS2, BTN3A1, AHR, GPANK1, KTI12, SMUG1, RIGI, SUPT7L, LIN52, ELMOD3, MVP, ARHGAP25, NRARP, CCDC28A, NRBP1, GPATCH3, CLIP3, SECTM1, SYTL3, TMED9, ZNF613,
GABARAPL1, SMCR8, OPTN, UROD, DOLK, KRTAP4-12, KLKB1, RASGRF1, HLA-E, BTN2A1, GBA1, BCL2L13, MAPK8IP2, FBXO10, TBC1D13, TMEM234, HERC6, ITM2B, INPP5F, DNAJB2, IFNL1, FLCN, TJAP1, FABP3, TNFRSF14,
NBPF10, SHISA5, LDB2, PER1, C9orf72, NLRP4, TMEM115, CES2, DHDDS, HEMK1, SPTBN5, ZNF419, BTBD9, ATXN2, NPPC, ADPRM, VPS39, KIAA1217, MAU2, ZNF592, UBE2H, TARS2, DAGLB, DNAL4, GTPBP1,
DNAH7, HMGXB3, PCNX2, DDX60, TMEM101, FBXO34, PARM1, SLC15A3, ANGPTL4, SMURF1, FRMD5, PIM2, VPS33B, AFF2, BHLHE40, C6orf62, TMEM150A, PIGG, STX5, PIM3, SUPT5H, GID4, TMEM127, PLEKHG1, ZNF610,
INPP5A, TNFSF8, TLR3, IFI16, CTNS, TM9SF1, DHRS9, SLC14A1, ZNF334, NBR1

Down-regulated or lower (1160):
YBX1, SNRPA, HIRIP3, INHBB, CTDSPL2, HMGN1, WDR36, RRM1, MANEA, ARPP19, RPL10A, CNIH4, ITSN1, LARGE1, CDCA3, C1orf35, FAM168B, ZNRF1, OSBPL5, SLC25A15, TXN2, CETN2, USP7, SMARCE1, HPRT1,
SRRT, COPS2, MRE11, GAS2L3, MRPL51, CCNA2, GSK3B, COQ2, ARPC4-TTLL3, RPS2, PGAM5, TMPO, NPM1, NDUFB11, CUL1, NEK2, EIF2S3B, TAF9B, PPP2R5E, SPOPL, RPL41, HGH1, TMEM106C, NCBP1, PAWR,
SPNS1, PIMREG, RBFA, RFTN1, HNRNPK, MTA2, PPP2CA, MRPL11, EIF3A, FAR1, ALYREF, MCM4, SVEP1, KHDRBS1, CKAP2, SLC4A7, ANLN, TIAL1, ZNF69, STMN1, CUL5, ZMYM1, MSRB3, KNL1, NAE1,
HTATSF1, OTULIN, BTBD7, RPS8, SNTB2, SNRPD3, GDI2, RMDN1, RPS7, LPP, TBCA, SYT15, RPL5, CARM1, UBA2, SNX7, DERA, PTGFRN, ANKRD18A, MRPL35, LMNB1, ATP5ME, RUMY3, SLC25A24, FAM111B,
CTNNAL1, ZNF737, TEDDM1, RBMX, SLC22A16, EPHX1, RMI1, KPNA2, RBX1, OXCT1, ARGLU1, EMX2, STX2, ILF2, UQCRH, SMARCC1, PRKACB, CGGBP1, SACS, FHIP2A, STIP1, PKN2, IPO5, FAT4, NFYB,
GTF2H3, SMC4, CAP1, TRMT2B, MEGF9, TMEM237, ELMOD2, CDC27, EIF1AX, CAMSAP1, TAF15, TMEM230, MYL12A, PCDHB11, SDHC, WDR1, SLC25A43, GUF1, TRPC3, GEN1, SACK1D, WDR33, RPS6, HNRNPC, MMGT1,
CMTM4, SRSF1, AGFG1, TAGLN2, PFN1, FUBP1, TMEM64, NEMF, PGK1, NAA15, FMO3, ECHS1, API5, SRSF2, HNRNPH3, PIGN, BUB1, NDUFB10, BRCC3, HAUS3, RPL14, NAP1L1, POTEF, CNTRL, KNTC1,
NFYA, ZNF66, NUP54, ARF6, STAU1, TCP1, ATP5MJ, LSM4, REPS1, YWHAQ, TIPE1, ECI2, CNOT7, MORF4L1, PBK, CASTOR2, KPNA3, LRRFIP1, CARHSP1, ZNF100, PLK1, CCT8, RSU1, CRLS1, HSPA8,
PTTG1IP, PTMA, NDUFB2, CENPA, TIPRL, SAFB2, SOX4, NDUFB3, GAPDH, ACSL3, NEK6, CCDC88A, YWHAG, TERF1, FBXO21, KATNA1, UQCRHL, SENP7, TMEM168, SNX18, MAPK1, CPSF6, PRKDC, NDUFB4, PHF6,
CCNF, ZNF367, NCAPG, SMU1, UBE2D2, RHNO1, PAFAH1B2, FBLN5, INIP, SPA17, SNRPE, ZIC1, RNASE1, DEK, SNRPD2, OPN3, ATP5MF, GNPDA1, NKX2-2, CLTC, TMSB15B, SNRPF, CCNB1, SNX5, LBR,
GCSH, UCHL5, TUBA1C, MYBL1, DHX15, PTBP1, PAICS, UBXN2A, NDC80, RHEB, CD302, CLNS1A, RBM8A, CDKN2C, PPP1R12A, DNAJC5, TOMM70, RSBN1L, DCAF7, CBX5, EEF1A1, MRPL15, NUTF2, HP1BP3, MBLAC2,
TACC3, PSIP1, MICOS10, RUNX3, TFAM, PHAX, ANP32B, PACSIN2, TARDBP, PDE7A, GEMIN5, PSMD1, UBE2A, NREP, RPS15, AMOTL1, PWP1, NUF2, IAH1, FKBP5, COX7C, RNGTT, MICU2, ARHGAP11A, ARPC1A,
SPAG5, SET, IFT122, CCP110, ZDHHC20, SEPTIN7, NMT2, DDX50, MEX3B, CAMK4, PCBP2, RIN2, BLCAP, TACC1, NDUFA2, DENR, VCL, FUS, HAUS1, SLC25A5, RCOR1, HSDL2, SEC22C, H2AX, ARID2,
TPM1, GALNT15, ATP5F1D, ARPC3, ATL3, ACOT7, RPS4X, RPS23, MRPL47, CDC7, MED14, CYCS, ESCO2, LPGAT1, PRPF8, ARHGEF10, FAABTP, LRRC40, BICC1, PKNOX1, AP1M1, TUBB, THAP12, TPX2, FRAS1,
IPO8, ZNF92, HNRNPA0, H2AZ2, IFT25, FAAP100, RBL1, GFM1, RPL31, RYK, ZNF124, VIM, RAB10, MTMR6, RPS25, LONP2, LEPROT, VPS4B, GTF3A, MYCBP, RPS27, FBXW11, ZMAT3, SUCLG1, WWC2,
EFEMP1, GMFB, PDS5B, DOCK7, TMX3, COLEC12, NPR2, SCOC, PPP1CC, NUP43, PDSS1, VAPA, LMNA, TIAM1, HDAC2, SPECC1, CYRIB, ZMIZ1, CEP112, BORA, GTF2I, ARL6IP6, SKP1, CERK, UGP2,
MRFAP1, ARL3, GLRX3, RANBP1, GPD2, PAXIP1, ISOC1, DCXR, ANXA2, TOP2B, CHML, CBX3, MED4, ACTL6A, MND1, SRP9, PRKAR2A, HEG1, RBBP7, VCAN, ASCC3, KANSL1, SLC39A10, SCCPDH, AGPS,
COX6B1, ACTR3, RBM25, MEX3D, LIN28A, SYT16, ZNF714, GABRA4, EOGT, ERC2, PRPSAP1, NDC1, CHEK1, FAM199X, TMEM65, COX7A2, KIF11, FOXG1, DZIP3, CBFB, PPIA, ITPR2, UBE2C, DBI, IPO9,
PRKRA, LAMA4, RAN, CEP55, PDZD8, HNRNPA3, PYGM, RPL21, EMP2, CD46, ZC3H13, ATP5F1C, ZNF117, ASPM, RBM17, FER, RAB33B, VBP1, DPF1, UBE2T, HDGFL3, RPL17-C18orf32, EXOC2, PRDX1, HR,
TRAP1, RAB2A, DLGAP5, SUPT16H, HSP90AA1, AGAP1, RUMY2, USP1, SNRPB2, YY2, EGFR, GINS2, ABHD15, AHCTF1, TRIM59, SLC35D1, ITIH5, RALB, MKI67, BCLAF1, LDHD, LARP4B, POLH, MAP3K4, LIX1L,
RPS3A, TLNRD1, UQCRB, ERI1, MTHFD1, BZW2, ERI2, SDHB, ATP5IF1, PCCB, CCDC144A, RPL37A, FAM177A1, NUDT21, BCL7C, BRI3BP, ZRANB2, ALDH1B1, SAFB, SRPK1, VKORC1L1, NIPSNAP2, COX7B, MEMO1, LZIC,
CBX1, SRFBP1, VAMP3, NUDT15, RO60, SNRNP48, ATP5PD, RPL23A, RAD21, DESI2, FBXL17, TAF1B, TOMM20, GLE1, EIF4G2, NAP1L4, FAF1, AP2B1, UBE3C, RRAD, SLX4, RALY, IARS2, SRR, PPIP5K2,
DHFR, ENTPD1, VDAC1, NDUFAF4, GPSM2, PABPN1, CDC45, PIF1, VDAC3, SEH1L, NXT2, NME2, SLIRP, DIAPH1, RRM2, RPL38, SERTAD4, MAZ, NRAS, CHSY1, PDLIM1, BLVRA, DYNLL1, DUT, YWHAH,
RAB6A, RPL35, HSPE1, HMGN2, HS6ST1, S100A10, SUMO2, SEPHS1, CDKN2A, MRAS, AFG3L2, MCUB, NCBP3, HAUS2, RBM45, CCSAP, PDZRN4, TBCD, ESD, RPL39, ELAVL1, IMPA2, CHRAC1, ATP5PB, MTMR12,
TXNDC17, MYH9, YWHAB, GNG2, CALM3, SRSF10, DAZAP1, COMMD8, ANAPC15, DMRTA2, RPL23, HNRNPUL2, FUNDC2, ALX4, FAT3, USP14, COX16, ENO1, ZMYND11, GRID1, TPRN, XPO1, BTBD10, KIF2A, SPIDR,
HMGB3, ACTR2, NAA10, CARD16, SLC25A3, BARD1, SLC2A4RG, NRF1, ROCK1, SFXN1, TSLIG3B, PUS7L, DCK, RAB1A, ATP5PO, SNRPA1, CAPZA2, EI24, EIF5B, SF3B1, CRPPA, NFIB, HACD2, HMMR, USP12,
COX20, KDM1A, HNRNPUL1, EFCAB11, MNDA, UQCR10, KPNB1, NIPSNAP3A, CTDSPL, UBQLN1, TPM3, FIGN, SERBP1, JKAMP, CCT6A, C12orf57, TTF2, HSBP1, HNRNPR, SSRP1, ABCE1, ARL6IP1, EIF4E, LSM5, TBCB,
PRMT6, MTAP, ARB2A, ARHGAP19, C5, FNBP1L, PDHA1, MAPRE1, RNPS1, RBM26, SEC24B, ATP5F1B, RPL27, GLO1, G2E3, SYNCRIP, XRCC6, DPEP2, PSMD10, FGFR1OP2, SSB, TAF5L, QSER1, ATPSCKMT, LEF1,
PAFAH1B1, GNG5, FLNB, HNRNPD, UBE2N, CAPZA1, FBN2, E2F2, SUB1, GXYLT2, RHOBTB1, GLS2, RWDD4, NDUFS1, PEBP1, BTN3A3, ZNF248, MSH6, CNN3, NUP107, TRA2B, PYGL, RPL22, RHOA, HECTD1,
VAPB, TMEM165, RRP1B, ATP5F1A, DCLRE1A, NTAQ1, CHCHD3, NDUFB6, PNN, ITGAV, CDC50A, ZNF22, HDGF, HNRNPM, UBE2Q2, EIF4H, STARD7, FAM120A, HSD17B10, MAP7D3, COMMD10, AFAP1L2, MIB1, PPIL1, TP53I3,
UBA1, DEPDC1, PRDX3, TINAGL1, SEPTIN2, HMGN3, CACNA2D1, HLTF, PMEPA1, YWHAZ, CAPNS1, RPS27A, FAM111A, FARSB, UTP20, ZCCHC14, TMA7, RUVBL1, TMPRSS4, SUCLG2, MPHOSPH6, GTF2A1, AURKA, NUSAP1, RPL7A,
MCTS1, NOL7, POLD2, MAPKAP1, NUDCD2, ARHGEF26, LSM7, SLC9A7, ANP32E, ETAA1, VPS72, EIF4EBP2, HACD3, SLBP, COL25A1, KATNBL1, ANAPC1, PRIM1, MXD3, DDX46, PITRM1, UXT, VANGL1, LPL, LYPLA1,
PRNP, KIF23, SUCLA2, MYL12B, CEBPZOS, SYPL1, SDC2, RB1, ILF3, HEATR3, COX5A, DDX39A, TUBGCP4, ATP5F1E, APIP, NXPH2, TPM4, PTP4A2, CCDC34, IPO7, RPL7, TMEM223, KGD4, DDX6, SCFD2,
SIK2, GBX1, GOLIM4, BPNT2, HADH, TDP1, FAM20C, PPP1R14B, NUDT3, LIMCH1, UBP1, CEP192, NCKAP1, TRAK2, CEP78, PCM1, GNG10, FITM2, LSM14A, CDCA8, UBR3, YWHAE, APPL1, ITGB1BP1, CALM1,
TSPAN2, NLN, QTMAN, ANKRD50, H3C7, LUC7L3, FKBP1A, CEP135, FBXO5, NDUFC1, MRPL3, RPL26, SMC6, C1QBP, MYO5A, RPL36A, NDUFA6, VCF2, POLA1, HNRNPL, ALDH3A2, LAGE3, PDLIM5, RPS24, DPY19L1,
DYNC2I2, HMGB1, NOPCHAP1, MSN, EXOC5, CHST7, GATD1, ATP5PF, GSPT1, TOP2A, OLA1, MYL6, MCM6, GOT2, DNAJC21, RPLP2, ACO1, MAPK9, DNM1L, PYDC1, AP3M1, PPP3CB, UBE3A, CKS2, CSE1L,
CKAP5, RECK, GRSF1, HIF1A, PCNA, PPP4R3A, TRIP13, RCAN2, KLHL23, CACYBP, CTNND1, BCKDHB, CACNA1D, RAB4A, KTN1, EZH2, NDUFS6, GNG12, ATP5MG, TIMM21, DYNC1I2, PARP1, CSDE1, PRP4K, TYMS,
TUBB4B, MRPS27, MACROH2A1, XRCC5, SLC35B4, DBF4, BIRC5, MDFIC, SLC12A2, PTGES3, COX5B, TRIM24, EDIL3, THOC1, TCTN3, DNA2, WDR76, FASTKD1, RPA3, CLIC3, DCAF13, NSA2, CENPE, NSD2, GNPAT,
PSMG2, ATXN10, CEP89, UBE2I, TTL, DCTN3, HMGB2, RACGAP1, MAP3K20, NONO, CMPK1, ASZ1, CCNB2, GPATCH11, CARS2, HNRNPA1L3, GPC4, JPT1, KPNA4, RAB27A, ZFHX4, TBC1D5, RPL32, CENPF, VPS29,
NUCKS1, NUP37, ILK, MZT1, ZBED4, SRSF3, TCHP, DDX3X, CEP20, E2F8, PAPOLA, CEP57L1, SHLD2, KNSTRN, SOAT1, STK38, RPLP0, PHF19, PRPF40A, ZNF254, MALSU1, LAS1L, SPPL2A, PPP1R7, MSH3,
HSP90AB1, SKA2, H3-3B, SLC30A9, EID1, SGO2, GLRX5, MTDH, SAP30, YEATS4, CDK19, COX4I1, DARS2, TUBA1B, LMNB2, HNRNPA2B1, VAV3, C17orf75, ADSL, VPS35, PSMD12, IMMT, MRPL13, RBM3, TRIM36,
STMP1, PHF10, UQCRC2, PMPCB, ZNF326, HNMT, CDC20, ZNF718, HNRNPH1, CCAR1, KIF26B, SMC1A, DEPDC1B, MRPS5, MAP3K7, XRN2, ACER3, AK1, PARK7, ARMC1, HUNK, HIGD1A, COL18A1, PCDHB13, NOL11,
SVIP, SPC25, SAPCD2, CCDC18, CDCA7, ARPC5, DNAJC15, LDLR, CCT5, RBM14-RBM4, TWF1, HNRNPAB, TMOD3, GABPA, GNB1, CTAG1A, ZNF680, SRSF7, UQCR11, UBTF, MATR3, SULF2, PRC1, MOB1A, GLTP,
CEBPA, TAF4, GNPTAB, COXFA4, RARS2, RBM27, VPS36, RPS26, BICD2, SPIN4, MOB4, EIF3L, ACTG1, COX6C, CDKN3, TCERG1, PPP2R5C, CCNI, HNRNPA1, RPSA, DHX9, RPL30, RPS20, C5orf24, ABCB5,
PGAP1, TFAP2A, FAIM, ELOVL5, ABCB10, HOOK3, NIT2, MRPS22, ABCD3, ODF2, CENPL, AP3S1, APAF1, RPL11, SNRPG, MED12, TMTC3, RWDD1, SEMA3E, KIF4A, NDUFS5, BAZ1B, SMC3, WNK1, B3GLCT,
BZW1, RPL34, SFPQ, RTF1, UBE2K, MTCH2, ENAH, PKP2, MRPL19, PBRM1, NCAPD2, RPSA2, ICMT, PCNP, COX6A1, TUBGCP5, KIF20A, ATP5MC3, MTPN, VDAC2, GFRA1, UNG, PTTG1, C4orf46, ATAD2,
RPS29, CCNE2, RNF103-CHMP3, LEMD3, KAZN, RPS15A, DDX18, RUMY4, ACTR10, GNAI3
